Organism: Homo sapiens
Source: Enrichr library LINCS L1000 CRISPR KO Consensus Sigs
Set type: genes differentially expressed after knockdown, knockout, mutation or overexpression of the named gene
Resource: https://maayanlab.cloud/sigcom-lincs/#/Download

Up-regulated or higher (245):
ABCC3 ACKR4 ADAM12 ADAMTS1 ADM AGT AGTR1 AHNAK AHNAK2 AIDA AKAP12 ALOX5 AMDHD2 ANXA2 ANXA3 AQP3 ARG1 ARNT2 ASNS ATP2B4 AUTS2 AZGP1 BBOX1 BCAT1 BTN3A3
C1R C1RL CA2 CALD1 CALML5 CAST CCL2 CCNF CD320 CD36 CD40 CD96 CD99 CDC25B CDC42 CDC42SE1 CDCA4 CDK14 CEMIP CEP57 CERS2 CFB CFI CHI3L1 CHN2
CHST15 CLC CLEC2B CLEC5A COLEC12 COMT CRABP2 CRAT CRYBG1 CSTA CXADR CXCL14 CYBRD1 DAXX DCLK1 DDIT4 DEFA5 DHCR7 DHRS3 DKK3 DLG1 DLG5 DMTF1 DNAJC12 DOK5
DPAGT1 DPP4 DSC3 DSG1 DSP ELANE EMP2 EMP3 EPHA4 FBN1 FBN2 FCGBP FGF2 FGFR3 FLG FLOT1 FST FZD7 GALNT6 GATA3 GATM GBE1 GCH1 GJA1 GNLY
GOLGA8A GPNMB GRB7 GREM1 GRIA2 HACD3 HAT1 HLA-DPA1 HMGA1 HMGCS1 HOPX HS2ST1 HTRA1 IARS2 IDI1 INSIG1 ITGA4 KCNE4 KCNJ15 KCTD12 KIT KLK10 KLK7 KRT15 LDLR
LGALS3 LOX LOXL2 LPAR1 LPAR6 LSS LTBP1 LTF MAFB MAP3K7CL MAPK1 MEIS2 MELK MKNK2 MRC2 MREG MSMO1 MTCL1 MXRA7 MYOF NELL2 NNMT NPIPB3 NPTX1 NRP1
NSDHL NT5E NUSAP1 NXN OPHN1 OSBPL10 OSBPL3 P4HB PCK2 PCSK1 PDZK1IP1 PERP PITPNC1 PLA2G4A PLAAT4 PLEKHA5 PNN PPL PPOX PPP3CA PRDX2 PTPN13 PTPRG PTPRZ1 PTX3
PXDN PYCARD QPCT RAP1GDS1 RCN2 REG1A RFX5 ROBO1 RORA RUNX1T1 S100A10 S100A14 S100A2 S100A4 SC5D SCGB1D2 SDC1 SDC2 SERPINB2 SERPINB5 SERPINE2 SERPINH1 SERPINI1 SH3YL1 SKAP2
SLC1A1 SLC27A3 SLC38A2 SLC7A11 SLC7A5 SLCO3A1 SORL1 SQLE STC1 STK10 STOM SYNM TACSTD2 TAP1 TBX3 TCEA1 TCIM TFF1 TGFBI TGFBR3 THBS2 TM4SF1 TMEM45A TMEM47 TNC
TNFRSF11B TNIK TPBG TPM4 TRAM1 TRIM2 TRIM29 TUBB2A TWSG1 UAP1 UGT2B28 UNC13B VEGFA WDR6 WNT5A WNT5B YAP1 ZFP36L1 ZNF395 ZNF652

Down-regulated or lower (243):
CHRDL1, DENND2D, STAB1, CCN2, EFHD1, RGS5, SLC26A3, SLC26A2, AOC3, PLPPR1, NAT10, TNIP1, RFC5, TFCP2L1, RNF144A, PTBP2, C1QB, NLK, UBE2D1, AKT3, SLC35A3, DCX, ANKRD11, MYH11, CA4,
PSMD10, NAP1L2, PLAAT1, NUDT11, PLK2, PPP1CC, APOD, SESN1, GPX1, LITAF, CD200, FAM107A, RAB11FIP1, SAT1, ID1, FXYD2, USP22, CDK2AP1, CD4, HTR2B, IGF1, SERPING1, ISG15, ZBTB10, PELI1,
TMEM176B, RNF41, EPB41L3, U2AF1, LBP, GAPDH, MT1E, TIMM17B, LTA4H, RALGDS, COX15, CHP1, GSPT2, BEX3, MARCO, TRIAP1, NCOR2, VWF, CD177, AREG, GNG4, ISOC1, PWP1, CCDC47, SLC46A3,
ABCG1, LEFTY1, ENDOG, RB1, AOC1, MT1M, SYT1, GPR137B, ADGRE1, TIE1, GNPTAB, UBE2N, IRF4, ARL4A, BUD23, C1QA, RNPS1, ADGRF5, NAP1L1, NANS, ATG3, RPS4Y1, SCGB1A1, SH3TC1, SIRT3,
FOSB, SNAP25, KLF10, NOAZFP, HECTD4, CEACAM7, FUS, EGR2, CDK17, FCN3, CRY1, ACTA2, SSH1, PRDM4, SMS, RRAGD, FIS1, PFN2, MT1X, ASPN, CFAP20, PER2, PAGE4, RBM47, NDRG2,
TNFSF10, ICAM2, CDA, SEC14L1, NUP58, SPINK2, CIAPIN1, PPARGC1A, KCNQ2, TAOK3, TLK2, TTC39A, MS4A4A, MT1G, JAG1, MT1HL1, ADO, MPHOSPH9, IGFBP1, CELF2, ENPP2, PNMA8A, SNX11, CTBS, PRPF4,
NUP37, MT1F, DNAJB2, SELP, KIF14, NCAN, FXYD6, VAV3, SNX10, PIGR, SRC, CBLL1, CES1, ALDH2, IER5, ZBTB24, MAGEH1, ORC5, CHD7, RARRES2, ERP29, FAM216A, BMP7, PDE9A, CCL18,
PTPRO, ODC1, ETFB, CD93, ASCL1, TXNL4B, TBC1D1, ZCCHC8, POP5, SNRPF, HOXB13, DAPK1, RNF10, POLG2, EPB41L4B, NFAT5, MAPKAPK5, UBB, MS4A12, PTGER4, TNFSF13, ACOT9, SLC25A3, CD163, CKB,
MS4A6A, EIF5B, TDG, MBP, HSPA1A, NOTCH1, PCSK1N, IL13RA2, PDE8B, CSTF2T, EPHX1, DPYSL3, DIABLO, DNMBP, PCDH9, SCARB1, PRR7, PLCB4, WASHC4, RPA3, BAMBI, ISCU, PRKAB1, ARHGAP44, AIF1,
PDGFRB, MAOA, ZBTB43, AGR2, TMSB15A, PLTP, ARPC3, PPM1D, PRPS2, AKAP7, MCOLN1, ZNF274, SLIT1, PPP1R13B, AQP8, MT1H, MYB, MAGEB2

Set: ATP2A2
